# Doxorubicin (hydrochloride)_SW480

Organism: Homo sapiens
Source: Harmonizome dataset Tahoe Therapeutics Tahoe 100M Perturbation Atlas
Set type: drug perturbation
Association: gene-drug perturbation associations by differential expression of gene following drug perturbation
Measurement: gene expression by RNA-seq

Doxorubicin (hydrochloride) perturbation in SW480 cell line (Tahoe Therapeutics)

Increased expression (100):
SDK1 POLR2A SLC5A3 INTS6 CDH13 NAV2 DDX5 RABGEF1 RAD51B VCL PTMA UGGT2 UBAP2 CCND1 EXOC4 HERC4 ANKRD10 EPB41L2 AGAP1 FLNA FRMD5 ARGLU1 MRPS6 HSPA8 PDLIM5
HSD17B12 ARL15 PRKCA ZCCHC7 ABTB2 PLEC HNRNPA2B1 NUFIP2 IMMP2L KLHL29 SPTAN1 GPATCH2L CSTF3 GPHN POLA1 IGF2BP3 DGKH BACE2 NOP56 DNAJC5 OGT ANO1 CUX1 CHST11 EZH2
SERINC5 RCC1 HDAC4 ZSWIM6 PRRC2B RNF213 RFC3 HNRNPU TPP2 PTPRK CDK13 ARID1B HELLS SAMD4A RRM2 HUWE1 PTPRN2 NHSL1 ASPH TIMP2 CHCHD3 TPTEP2-CSNK1E MAD1L1 SRPK2 VTI1A
LRMDA GLS2 SENP5 NPAS2 TRMT11 FBXW7 VPS53 EPHA4 CSNK1G1 RSRP1 HSPH1 FMNL2 SQSTM1 DNHD1 FUS CDK6 SERPINA2 LRPPRC CEP128 TAS2R14 E2F3 NDUFAF6 IGF1R TULP4 ABR

Decreased expression (100):
GAPDH, TMSB10, RPS6, SLC2A3, MT2A, EZR, HSP90AA1, PABPC1, SERPINE1, PGK1, TOP2A, PHLDA1, RPL12, ESYT2, ENO1, RPLP1, EGR1, EIF1, RPS19, RPS3, RPL23, SEMA3A, RPL18, TXNIP, GOLGA4,
KMT2E, PDGFA, ROBO2, HSP90AB1, VIM, ZNF292, RPL32, RACK1, RPL11, RPL19, RPLP0, RPLP2, RPL5, PPFIBP1, RPS12, RPL35A, NKD1, GARS1, DDIT4, OXR1, RPL36, ACTG1, SOX4, PTPN14, RPS4X,
MT1X, RPL7, ITPR2, SNX9, CENPF, AKAP9, ROBO1, HSPD1, PFN1, SYT1, SLC2A1, DUSP6, PRAG1, HMGA1, ACTN4, FYN, GBE1, HSP90B1, NIPSNAP2, SLC25A5, SBF2, ANXA2, RPS23, CEMIP2, SMC4,
LOC102724023, RPL34, RPS8, PERP, NACA, SCAF11, KLF6, RPL28, MYL12B, ITGA6, EMP1, SEC61G, MACC1, UBE2B, RPL35, TGFBR2, RPL26, KRT19, RUNX1, FOSL1, MORF4L2, CDCP1, ZFP36L1, ATXN1, CDKAL1
